L-Phenylephrine-0.44 mg/kg in Saline-Rat-Heart-5d
Rattus norvegicus, Enrichr library DrugMatrix

Set type: genes differentially expressed in rat or human cells and tissues after a compound
Resource: https://ntp.niehs.nih.gov/drugmatrix/

Up-regulated or higher (316):
Acaa2, Acadvl, Actn2, Adora3, Adprhl1, Auh, Aifm1, Akr1a1, Aldh3a2, Aldh6a1, Alkbh3, Alpk3, Ankmy2, Anp32a, Anp32e, Aoc3, Ap1s2, Arf4, Arl2bp, Arl6ip5, Arl8b, Atp1b1, Atp5f1c, Atp5f1d, Atp5mc1,
Atp5mc3, Atp6v0b, Babam1, Bag3, Baiap2, Banf1, Bckdk, Bfar, Bgn, Bhlhe41, Bpnt1, Bri3, Bsg, Bzw1, Bzw2, C10h17orf58, C7h8orf82, Ca14, Ca3, Cavin3, Ccdc47, Ccn3, Ccng1, Cd36, Cd74,
Cdc42, Cdk11bl1, Chmp5, Ciao2b, Ciapin1, Cib1, Cidea, Cipc, Cisd1, Clp1, Clu, Clybl, Cnn1, Cnppd1, Coa5, Cops4, Cox10, Cox14, Cox8b, Cpeb4, Cpt1a, Cpt1b, Ctbp1, Ctsf, Cxxc5,
Ddc, Ddx27, Ddx50, Ddx6, Decr1, Dgat2, Dlat, Dnajc8, Dnpep, Dus1l, Dusp7, Dync1i2, Dync1li2, Ece1, Echs1, Egln1, Eif3g, Eif5, Eln, Emc10, Emc3, Ergic1, Fam174a, Fat1, Fcf1,
Fez2, Fgl2, Fhl1, Fitm1, Fitm2, Flna, Fundc1, G3bp2, Gabarap, Gadd45a, Gbe1, Gda, Gdi2, Glul, Gpcpd1, Grpel1, Hadh, Hadhb, Hbs1l, Herpud1, Higd2a, Hmga2, Hmgn3, Hprt1, Hsbp1,
Hspb7, Htra1, Id3, Igfbp6, Immt, Inhbe, Inpp5a, Itga7, Ivd, Ivns1abp, Jup, Kcna2, Kdm4b, Kgd4, Klc1, Klf9, Pnp, Lamtor2, Laptm4b, Ldhal1, LOC100125365, LOC690109, Lrp1, Lsm14a, Lsm5,
Macrod1, Maf1, Map1a, Marchf6, Mat2b, Mfap5, Mfge8, Mfn2, Mgat3, Mgp, Mlip, Mpc1, Mrfap1, Mrpl10, Mrpl16, Mrpl28, Mrpl43, Mrpl54, Mrpl9, Mrps12, Mrps7, Msl1, Mtch2, Mtmr2, Myadm,
Myh11, Mypn, Nap1l4, Napa, Ndufa5, Ndufb11, Ndufs7, Nfib, Ngdn, Nlgn2, Nnt, Nploc4, Nptxr, Nr0b2, Nr1d2, Pabir1, Pacc1, Park7, Pcca, Pdk4, Pdlim3, Pdp1, Pecr, Penk, Pfdn1,
Phb2, Pitpnb, Pkig, Plbd2, Plekha1, Pnpla2, Podxl, Pola2, Pole4, Popdc2, Ppp1ca, Ppp1cb, Ppp2ca, Ppp2cb, Prkar2a, Prodh1, Psenen, Psma1, Psmd3, Ptgis, Ptp4a3, Ptpn11, Pxmp2, Pyroxd2, Rarres2,
Rbbp6, Rere, Retsat, Rexo2, Rhoa, Rhoc, Rhot1, Rmnd5a, Rnasek, Rnf10, Rnf114, Rnf5, Rpp14, Rpp30, Rps20, Rraga, Rtl8a, S100a16, S100a4, Sar1b, Sdhb, Sdhd, Sec11a, Selenow, Serf2,
Sesn1, Sf3b2, Sgcb, Sirt5, Slc25a4, Sln, Smim14, Snrnp27, Snw1, Snx3, Snx33, Snx5, Sorbs1, Sorbs2, Sox18, Sparcl1, Stard7, Stat3, Stmp1, Sts, Dst, Sypl1, Tacr1, Tagln, Tcea3,
Tcp1, Tfam, Thap3, Timm17a, Timm21, Tjp1, Tmem126a, Tmem134, Tmem147, Tmem38a, Tmem65, Tns1, Tomm22, Tpm2, Trappc13, Trim72, Triobp, Tsen34, Tspan3, Ttc1, Tubb4b, Txn1, Uba2, Ube2b, Ube2j2,
Ube2z, Ubl3, Ucp1, Use1, Usp2, Vdac2, Vdac3, Vps51, Wdr83os, Wsb2, Ybx3, Ypel3, Zbtb7a, Zeb1, Zfp330, Zfp36l1

Down-regulated or lower (283):
Tsc22d1, Tuba1b, Rnaset2, Slc38a2, Phlda1, RGD1561181, Akt1, Rps10, Rpl23, Pcbp1, Nid2, Psme1, Rps17, Ibsp, Pklr, Kctd1, LOC685548, Snapin, Mdh2, Casq1, Mrpl17, Cisd3, Nme2, Pcsk6, Nop58,
Amfr, Ndufs6, Mrpl27, Cybc1, Fzd5, Btg2, Psmc1, Atp5mf, Obscn, Dusp8, Swi5, Taf4, Acta2, Uqcrh, Apoe, Wdr13, Nsa2, Lama4, Lamtor1, Rnf139, Fh, Dnajc15, Gsta2, Urod, Qki,
Sod2, Marcks, Copz1, Gclm, Prdx2, Col4a1, Smtn, Srrm2, Myl3, Trak1, Mef2a, Ptcd3, Rsl1d1, Eci3, Jun, Stmn1, Ccdc141, Prp2, Tnni3, Csde1, Acadm, Mlycd, Plpp7, Psmd11, Ifngr1,
Ndufa10l1, Tmem82, Plaat3, Zfp638, Lamb1, Rps5, Nipsnap1, Slc4a3, Inpp5f, Apoo, Dennd2b, Slc6a8, Ldaf1, Nrep, Cox7b, Akap17a, Hao2, C20h6orf136, Acads, Tpm1, Araf, Spcs3, Hspe1, Lrrc4b, Cdc45,
Alas1, Dot1l, Mtss1, Phldb1, Ppif, Fhl2, Hspa8, Plxnd1, Fmc1, Pdk2, Lrpprc, Ccn2, Jtb, Hspb8, Luc7l2, Lix1l, Rpl12, Ugp2, Myh9, Coq3, Pgam1, Psmb3, Mylk3, Uqcrc2, Sert1,
Dsp, Crat, Rpl10, Enpep, Ldha, Col6a1, Cox5a, Pdlim1, Pkp2, Tnfsf12, Man1c1, Atp5f1a, Tle5, Ppp1cc, Lamb2, Ndufv2, Dcn, Depp1, Rrad, Vim, Cav1, Irak1, Pnrc1, Rps11, Miga2,
Hspb6, Tbca, Chpt1, Trim63, Furin, Xirp1, Ap2m1, Enc1, Kdelr2, Serpinh1, Naxe, Acta1, Nedd8, RGD1564906, Chchd3, Mrps35, Ran, Rpl32, Pgap6, Sptbn1, Stau1, Rps6, Ccdc80, Dek, Col5a3,
Cox6a2, Mrpl42, Bmal1, Raly, Mmp15, Mmp14, RGD1565157, Slc12a7, Ldhb, Hspa5, Atp5po, Dynll1, Klf4, Coq7, Arhgap21, Fahd2a, LOC100910973, Vegfb, Lamp1, Adamts1, Ndrg4, Mybpc3, Atp5mc2, Abra, Top1,
Ltbp4, Fech, Sparc, Mpst, Sod1, Hk1, Txnip, Slc25a3, Selenop, Ppp1r18, Ndufb5, Atf3, Rpl29, Smad5, Ndufb8, Rpl6, Card19, Trim35, Cfl1, Kmt2b, Acadl, Ckm, Faap24, Hspa4, Tmem222,
Dyrk2, Rangrf, Atp5pb, Plec, Tmed9, Slc35f5, Etf1, Fam111a, Pts, Pck1, Pdia3, Bola3, Tgm2, Cryab, Ndufb7, Ifrd1, Dmrt2, Bckdhb, Itgb1bp2, Rps3a, Psma6, Ehd2, Ndufb10, Eef2, Snrpel1,
Phospho1, Clic5, Rack1, Prdx1, Samm50, Sgta, Ndufs2, Zfp36, Fam162a, Fos, Fblim1, Tfrc, Gpx3, Rd3l, Hmgb1, Igfbp5, Retreg1, Nexn, Cebpd, Asic3, Shmt2, Slain2, Prph, Stx4, Gja1,
Polr2i, Armc10, Tpt1, Rps15, Plcg1, Ybx1, Fabp4, Ube2r2
